Organism: Homo sapiens
Source: Enrichr library LINCS L1000 Chem Pert
Set type: genes differentially expressed after treatment with a drug or compound
Resource: https://clue.io/

Up-regulated or higher (73):
ACO2, ANK1, ANKRD12, ASS1, ATAD2, ATP1B1, ATP6V1C1, ATXN2L, BZW1, CANX, CCNB1, CD3E, CDC14B, CEBPZ, CFAP68, CHAC1, CHMP4A, CLCA2, COL4A3, CREBL2, CTSL, CYLD, CYP2E1, DCAF11, DDX31,
DKK3, DLEC1, DNMT1, DOCK9, FAM120A, FJX1, HIC2, HMBS, HMOX1, HNRNPR, HUNK, HUS1, IFT122, IGFBP1, IL16, IL6ST, IRF5, ITGA4, KAT8, KAZN, KCNN4, KLHL22, KLHL26, KRT38, KRT6A,
LAMB4, LDAH, LIMCH1, MLN, MTMR1, NCAPD2, NPAS2, NR4A2, NR4A3, NSUN6, OR10J1, PDGFRA, PPP1R14B, PTN, PWP1, SFRP1, SLC27A3, TAF6, TAX1BP1, TBC1D1, TBC1D13, TG, UGDH

Down-regulated or lower (31):
ACTG1, ADCY2, ADCY3, ADGRB1, ADO, AICDA, ASIC2, ATF4, ATG3, BAHD1, BCLAF1, BGN, BUB1, CD7, CEP135, CHD9, CHPF2, CRB1, FDPS, FPGS, HTT, IL13RA1, PDLIM4, PPIG, PPIL2,
RAB11FIP2, STK10, TANC2, TMEM161A, ULK2, ZNF814

Gene list: CPC010 HEPG2 6H-BRD-K81538844-10.0
